CPC006 HT29 24H-rosiglitazone hydrochloride-80.0
Homo sapiens, Enrichr library LINCS L1000 Chem Pert

Set type: genes differentially expressed after treatment with a drug or compound
Resource: https://clue.io/

Up-regulated or higher (75):
- AAGAB (alpha and gamma adaptin binding protein)
- AASS (aminoadipate-semialdehyde synthase)
- ADH5 (alcohol dehydrogenase 5 (class III), chi polypeptide)
- ADRA1A (adrenoceptor alpha 1A)
- AHNAK (AHNAK nucleoprotein)
- ALDOB (aldolase, fructose-bisphosphate B)
- AMT (aminomethyltransferase)
- AMZ2 (archaelysin family metallopeptidase 2)
- AP1M2 (adaptor related protein complex 1 subunit mu 2)
- ASPH (aspartate beta-hydroxylase)
- ATP6V0C (ATPase H+ transporting V0 subunit c)
- BBS4 (Bardet-Biedl syndrome 4)
- BCKDK (branched chain keto acid dehydrogenase kinase)
- BCL10 (BCL10 immune signaling adaptor)
- CAMK1G (calcium/calmodulin dependent protein kinase IG)
- CAPRIN1 (cell cycle associated protein 1)
- CAPZA2 (capping actin protein of muscle Z-line subunit alpha 2)
- CD44 (CD44 molecule (IN blood group))
- CD81 (CD81 molecule)
- CDC42EP1 (CDC42 effector protein 1)
- CIZ1 (CDKN1A interacting zinc finger protein 1)
- CLN3 (CLN3 lysosomal/endosomal transmembrane protein, battenin)
- CLTA (clathrin light chain A)
- COLGALT2 (collagen beta(1-O)galactosyltransferase 2)
- COPZ2 (coat protein complex I subunit zeta 2)
- CORIN (corin, serine peptidase)
- CTNNAL1 (catenin alpha like 1)
- CTRB2 (chymotrypsinogen B2)
- CYP51A1 (cytochrome P450 family 51 subfamily A member 1)
- CYTH1 (cytohesin 1)
- DCK (deoxycytidine kinase)
- DICER1 (dicer 1, ribonuclease III)
- DMWD (DM1 locus, WD repeat containing)
- DTNA (dystrobrevin alpha)
- EP300 (EP300 lysine acetyltransferase)
- EPB41L1 (erythrocyte membrane protein band 4.1 like 1)
- EPOR (erythropoietin receptor)
- EPS15 (epidermal growth factor receptor pathway substrate 15)
- FGA (fibrinogen alpha chain)
- FYN (FYN proto-oncogene, Src family tyrosine kinase)
- GHR (growth hormone receptor)
- GNL3L (G protein nucleolar 3 like)
- GRID2 (glutamate ionotropic receptor delta type subunit 2)
- HAVCR1 (hepatitis A virus cellular receptor 1)
- HESX1 (HESX homeobox 1)
- IBTK (inhibitor of Bruton tyrosine kinase)
- ICAM3 (intercellular adhesion molecule 3)
- IL16 (interleukin 16)
- ITGB3BP (integrin subunit beta 3 binding protein)
- KANSL1L (KAT8 regulatory NSL complex subunit 1 like)
- MSH6 (mutS homolog 6)
- NAXD (NAD(P)HX dehydratase)
- NOLC1 (nucleolar and coiled-body phosphoprotein 1)
- NOTCH1 (notch receptor 1)
- PAX8 (paired box 8)
- PCCB (propionyl-CoA carboxylase subunit beta)
- PTK2B (protein tyrosine kinase 2 beta)
- RAB11FIP2 (RAB11 family interacting protein 2)
- RASA1 (RAS p21 protein activator 1)
- RBMX (RNA binding motif protein X-linked)
- RMC1 (regulator of MON1-CCZ1)
- SKIC2 (SKI2 subunit of superkiller complex)
- SPEN (spen family transcriptional repressor)
- TBXA2R (thromboxane A2 receptor)
- TCERG1 (transcription elongation regulator 1)
- UGCG (UDP-glucose ceramide glucosyltransferase)
- ZNF783 (zinc finger protein 783)
- ZNF787 (zinc finger protein 787)
- ZNF79 (zinc finger protein 79)
- ZNHIT2 (zinc finger HIT-type containing 2)
- ZNHIT3 (zinc finger HIT-type containing 3)
- ZNHIT6 (zinc finger HIT-type containing 6)
- ZWILCH (zwilch kinetochore protein)
- ZWINT (ZW10 interacting kinetochore protein)
- ZXDB (zinc finger X-linked duplicated B)

Down-regulated or lower (59):
- ACTL7A (actin like 7A)
- ADAMTS7 (ADAM metallopeptidase with thrombospondin type 1 motif 7)
- ALDH4A1 (aldehyde dehydrogenase 4 family member A1)
- ALDH9A1 (aldehyde dehydrogenase 9 family member A1)
- ALDOA (aldolase, fructose-bisphosphate A)
- APOC1 (apolipoprotein C1)
- APOE (apolipoprotein E)
- ARHGAP35 (Rho GTPase activating protein 35)
- ARHGEF6 (Rac/Cdc42 guanine nucleotide exchange factor 6)
- ASMT (acetylserotonin O-methyltransferase)
- ATXN7L1 (ataxin 7 like 1)
- AURKA (aurora kinase A)
- BHLHE40 (basic helix-loop-helix family member e40)
- CACNA1I (calcium voltage-gated channel subunit alpha1 I)
- CAPNS1 (calpain small subunit 1)
- CAPRIN1 (cell cycle associated protein 1)
- CCDC144A (coiled-coil domain containing 144A)
- CENPN (centromere protein N)
- CLEC1B (C-type lectin domain family 1 member B)
- CYP2A7 (cytochrome P450 family 2 subfamily A member 7)
- EEF1D (eukaryotic translation elongation factor 1 delta)
- ELAVL1 (ELAV like RNA binding protein 1)
- EPRS1 (glutamyl-prolyl-tRNA synthetase 1)
- FBXO11 (F-box protein 11)
- FFAR2 (free fatty acid receptor 2)
- FOXG1 (forkhead box G1)
- G6PC2 (glucose-6-phosphatase catalytic subunit 2)
- GP2 (glycoprotein 2)
- GPAA1 (glycosylphosphatidylinositol anchor attachment 1)
- GPR161 (G protein-coupled receptor 161)
- GPX3 (glutathione peroxidase 3)
- GTF2E2 (general transcription factor IIE subunit 2)
- HFE (homeostatic iron regulator)
- HNF4A (hepatocyte nuclear factor 4 alpha)
- KRT31 (keratin 31)
- MAP2K2 (mitogen-activated protein kinase kinase 2)
- MEIS3P1 (Meis homeobox 3 pseudogene 1)
- MPP3 (MAGUK p55 scaffold protein 3)
- MTMR7 (myotubularin related protein 7)
- NBR1 (NBR1 autophagy cargo receptor)
- NCR3 (natural cytotoxicity triggering receptor 3)
- NOP14-AS1 (NOP14 antisense RNA 1)
- NOS3 (nitric oxide synthase 3)
- NPRL2 (NPR2 like, GATOR1 complex subunit)
- NTRK2 (neurotrophic receptor tyrosine kinase 2)
- NUDT7 (nudix hydrolase 7)
- NUP133 (nucleoporin 133)
- PKIG (cAMP-dependent protein kinase inhibitor gamma)
- PLCB3 (phospholipase C beta 3)
- PLS1 (plastin 1)
- PPP1R14B (protein phosphatase 1 regulatory inhibitor subunit 14B)
- SLC26A1 (solute carrier family 26 member 1)
- SPAG7 (sperm associated antigen 7)
- ZNF821 (zinc finger protein 821)
- ZNF839 (zinc finger protein 839)
- ZNF84 (zinc finger protein 84)
- ZNRF4 (zinc and ring finger 4)
- ZZEF1 (zinc finger ZZ-type and EF-hand domain containing 1)
- ZZZ3 (zinc finger ZZ-type containing 3)
